tetraethylenepentamine-412
Homo sapiens, Harmonizome dataset CMAP Signatures of Differentially Expressed Genes for Small Molecules

Set type: small molecule perturbation
Association: gene-small molecule associations by differential expression of gene following small molecule perturbation
Measurement: gene expression by microarray

Increased expression (98):
AGRN, AKAP13, AMN, AP3D1, ARMH3, ATG13, AXIN1, BATF, BCAT1, C11ORF48, C2CD2L, CANT1, CCL19, CD1A, CHAF1B, CHD9, CHPF2, CLPB, CLXN, CTNNBIP1, CTRC, CWF19L1, DCUN1D4, DGCR11, DHX8,
DIO2, DOCK6, DSCC1, EDEM2, EMC1, ENG, EXOC7, FAM107A, FEM1B, FN1, GADD45B, GIT2, GM2A, GSK3A, GTF3C1, GTF3C5, HTRA2, IFITM3, IGFBP7, ING4, INPP5D, ITSN2, JOSD1, JRK, JUP,
KRT17, LRRN2, MAPK1IP1L, MED1, MEGF9, MFSD12, MPPE1, NPEPL1, NSD3, NXF2, PAN2, PAQR6, PCGF1, PDSS2, PEX10, PEX14, PHYHIP, PICK1, PIP4K2C, PLEC, POMT1, PPIL2, QTGAL, QTRT1, RALBP1,
RANBP10, RASA3, RASSF7, RECQL5, SAFB2, SDHAF1, SFSWAP, SGSM3, SIN3B, SLC19A1, SLC4A2, SPTLC2, SUPT6H, SVIL, TGM3, TMEM184B, TMEM63A, TMSB4Y, TREX1, VAC14, WNT10B, ZNF518A, ZNF710

Decreased expression (99):
ECE2, MT1H, SLC10A1, PIEZO2, SDS, MED31, CD302, PIGR, ATP8B2, FZD4, GRHL2, MICALL2, TFCP2L1, MACIR, TENT5C, DGAT1, ZNF85, BTBD1, LIN7B, MYL12B, PSG4, RNF39, HTRA1, TP53I3, TMA16,
CLEC1A, VEZT, GDPD3, CNNM1, DOC2A, OMG, FGFBP1, SDHAF3, SLC30A1, CA14, HOOK2, GPX2, CST8, PLEK2, PLBD1, C11orf71, DIXDC1, SALL2, RASAL1, PADI1, CLCN6, RNF11, KIR2DS1, LRP5L, PIGZ,
FAM153A, GPRC5D, TRIM25, SULT1B1, C8ORF60, CAMKV, PAK3, GABPA, MRPL46, OCLM, LATS1, FGF4, LDOC1, PDE8B, GUSBP3, LEFTY1, MOSPD1, RFPL3, ELAVL4, CYP2B7P, TMEM8B, IHH, EPB41L5, CD5, PCDH17,
ACVR2A, GNG3, CHRNB2, ITIH2, ALDOC, TFAP4, XYLT1, PADI2, CTSE, MT1HL1, CNTN1, ZNF74, CPA4, OCEL1, OR2C1, PVRIG, TG, OPRK1, TRAPPC14, SCN10A, RHOH, TRAPPC11, EPM2AIP1, TBXT
